# FOXL2 OE HUMAN GSE39890 CREEDSID GENE 2735 UP

Organism: Homo sapiens
Source: ChEA3 benchmark signatures
Content: genes that go up after a single transcription factor is knocked out, knocked down or overexpressed (GEO study)

Genes (337):
ABAT, ABCG1, ACP4, ACTB, ACTBP9, ACTL6A, ADAD2, ADAMTS12, AHNAK2, AKT1S1, AMELY, AMIGO1, AMOTL1, ANKRD20A11P, ANP32E, AP1M1, AP1S1, ARC, ARHGDIA, ARRDC4, ASB16, ATG9A, ATP6V0C, ATP6V0D1, BAP1,
BATF2, BIK, BTBD2, BTNL9, C1QTNF2, C8B, CALR, CAMKV, CAPNS1, CARNS1, CCDC81, CCNG2, CCPG1, CD83, CDC37, CDKN1B, CDKN1C, CENPK, CEP170B, CER1, CFL1, CHIA, CHP2, CHRNB1, CHST2,
CIART, CILP, CLPTM1, COL17A1, COMP, CORO2A, CROCCP3, CRY1, CSK, CT55, CXCL9, DBN1, DBNDD1, DDIT4, DISP2, DNAJB4, DRC1, DSCR9, DSPP, DUSP9, EDARADD, EEF1A2, EFNA1, EFNA3, EGFLAM,
EGR2, EIF5A, ELF4, ENO1, EPHA2, EPHA8, EPHX3, ERFE, FAM238C, FANCD2OS, FBN3, FBXO6, FMO4, FNDC7, FOXD2, FOXO6, FRRS1L, FTL, GAA, GABBR2, GABRD, GAL3ST1, GANAB, GDPD3, GDPD5,
GET3, GFPT2, GGTLC3, GJA10, GLIS1, GNB2, GNRH2, GOLGA7B, GOLPH3, GOT2, GPR137B, GPR15, GRIN2C, GRINA, HAAO, HBG2, HELZ2, HERPUD1, HGS, HOXC10, HOXC11, HOXC6, HPCAL1, HSD17B3, HSP90AB1,
HSPBAP1, HVCN1, IFI6, IFITM3, IFNA17, IFNL2, IGDCC4, IKZF5, ISOC1, JAG2, KCNJ14, KCNN1, KCTD3, KDM7A-DT, KDSR, KIF12, KRTAP10-12, LBX1, LEFTY1, LGALS4, LINC00315, LINC00523, LINC00705, LINC01101, LINC01186,
LINC01343, LRRC36, LY6H, MAD1L1, MAP7D2, MAPK1IP1L, MAT1A, MATCAP2, MCC, MED29, METTL21EP, MKNK2, MLN, MLPH, MORF4, MPDU1, MPV17L, MT-CO3, MT4, MTA2, MTFR1L, MTMR4, MXI1, MYF6, MYO1E,
NEU1, NEUROD4, NFE2L2, NFIA-AS1, NGFR, NHERF4, NHSL3, NINL, NIPSNAP3A, NKX6-1, NORAD, NRBP1, NTSR2, NUCB1, NUS1P3, NXT2, OAZ1, OLFM2, OPN4, OR10C1, OR2C1, OR4D2, OR4F29, OR51A1P, OVGP1,
P2RX4, P4HB, PADI3, PAIP2B, PANTR1, PAQR8, PAX9, PCDHA5, PCOLCE-AS1, PDK2, PF4V1, PLD3, PLEKHF1, PNPLA5, PODXL2, POLR2E, PPL, PPP2R1A, PRNP, PROCR, PRODH2, PROP1, PROSER3, PROZ, PRPF39,
PRR7, PRRX2, PRSS47P, PSAT1, PSENEN, PSMC3, PTMS, PTP4A3, PTPN6, R3HDM4, RAP1GAP, RBKS, RBM3, RDH16, RETREG3, RIGI, RNF11, RNF166, RNF39, RPA4, RPL7AP9, RPS10, RPS4XP6, S100A16, S100A5,
SAA4, SCN1B, SCOC, SDF4, SDHAF3, SELENOW, SELL, SEMA3G, SEMA5B, SERINC1, SETP4, SH3BGRL2, SH3BGRL3, SIGLEC17P, SLC22A12, SLC25A1, SLC25A39, SLN, SMCP, SMIM5, SMN2, SMTNL2, SOAT2, SORCS2, SOX8,
SPTBN2, SPTSSA, SSU72L3, STK31, SULF2, SUMO4, SYT13, TAC1, TACC2, TBC1D10C, TDRD12, TESK2, TEX14, TFF1, THEMIS2, TIPE2, TLCD1, TMA16, TMED2, TMEM125, TMEM140, TMEM158, TMEM169, TMEM183A, TMEM52,
TMEM95, TOB1, TOPORS, TPRG1L, TRIM16, TSPAN10, TSPAN18, TSPO2, TTYH1, TTYH3, TUBB4A, TVP23B, UAP1L1, UBALD2, UBBP2, UBE2M, UBE2S, USP43, VASN, VASP, VCAN, VPS37D, WASIR1, WFDC21P, WNT7B,
YBX2, YIF1B, YWHAE, ZFAT, ZIC3, ZNF217, ZNF280A, ZNF423, ZNF468, ZNF512B, ZNF843, ZNG1F
